Organism: Homo sapiens
Source: Harmonizome dataset LINCS L1000 CMAP CRISPR Knockout Consensus Signatures
Set type: gene perturbation
Association: gene-gene associations by differential expression of gene A following perturbation of gene B
Measurement: gene expression by L1000 assay

Increased expression (250):
S100A8, DNAJA3, S100A9, HTRA1, KLK10, TM4SF1, KRT16, CTSD, SPRR1B, KLK5, KRT14, TRIM29, SPRR1A, CA2, KLK7, HMGCS1, KRT23, KRT6B, IL1RN, CALML3, BEX3, BAMBI, PPL, CLTB, KLF6,
CXCL14, KRT6A, NFATC3, HSPA1A, SLPI, ASS1, CDKN1A, RFTN1, DEFB1, FAIM, EDN1, PLK2, PERP, ARG1, PAPSS2, THBS2, AQP3, DSP, KRT5, CLIC5, CRABP2, GADD45A, XPO7, KRT17, MYO1B,
BBOX1, AMOTL2, IFIT3, KLF4, SCEL, DDX21, GPX3, EMP1, TXLNA, MAP7, LYPD3, S100A14, NOTCH1, TNS3, DOK5, ZBED2, CHI3L1, CST6, FABP5, SCGB2A1, KLK11, TIMP3, SLC6A14, TNIP1, RHCG,
DSG1, MX1, NPIPB3, LAMP3, RIPK4, ADM, EPHA2, MX2, PLEKHM1, TUBB2B, MYH10, SIK1, GNA15, EZR, TCTA, SLC18A1, PITX3, ZIC1, CEACAM6, SPRR2B, FN1, CRYAB, ZNF512B, CTSG, TRIM22,
LYPD1, RAPGEF2, CHST15, GAL, TYRP1, PTK2B, SWAP70, GAB2, IFI27, S100A7, MVP, SEC14L1, WARS1, UBE2L6, MYOF, IVL, KAZN, SCGB2A2, SLC17A5, OXTR, IER5, ITGB2, SOWAHC, MBOAT2, ARL4C,
COG7, ZMAT3, SERPINB5, FLRT3, AHNAK, ELANE, CYB5R1, PRTN3, BMP2, CDK14, ID4, AUTS2, PELI1, CD55, TRAPPC6A, PLS3, LMNA, BHMT, KRT1, NOTCH3, DEPP1, CPE, AKAP9, DAPK1, RALB,
SUPV3L1, CLC, AZU1, INAVA, CLCA4, ZNF750, ACLY, PKD1P1, RALA, OBSL1, CAST, TAP1, PEG10, ENAH, RGCC, FST, CDH6, PI3, ECM1, ALOX15B, COXFA4L2, PTPN7, HBD, TUBB2A, NT5E,
ALOX5AP, TXN, S100A10, ALDH3B1, CCT5, MGLL, HAL, SDC1, CLCA2, CYB5A, SLC2A6, BPI, DEFA4, SGCE, HMOX1, RND3, UPB1, ALDH5A1, MALL, THBD, NOLC1, FABP4, ASCL1, HYAL1, SOCS2,
SUSD4, MCL1, ITM2C, RNASE3, XIC, TACSTD2, IFIT1, PRKCI, PTPN3, CRCT1, TENT5A, NEDD9, PRG2, FDPS, TM7SF3, KRT7, PAWR, SUGCT, ASXL2, NEAT1, SERPINB2, AQP1, WWC1, LAD1, ACTN4,
SARS1, RAB1A, PUM3, RUNX1, IFIH1, S100A12, PTTG1IP, WNK1, KLF5, IFNAR1, CXCL10, PDZK1IP1, FOXD1, TSPAN3, IGSF3, ATF3, DNAJC2, SERPINB3, THBS1, ACAT2, PXDN, CRELD2, PSG4, PON3, MS4A12

Decreased expression (249):
HS2ST1, ALDH1A2, ALDH1A1, RARRES1, OLFM4, SFRP1, NTS, REG1A, RNF167, DES, METRN, MMP1, MSX1, MS4A6A, REG3A, PBX1, MYO5C, STEAP1, RAMP1, HERPUD1, SORD, CDC20, MAGEA3, HLA-DPA1, LGR5,
APOD, COL15A1, SERPINF1, STXBP2, MGP, WFDC2, CST3, ALDH1A3, CNN1, LGALS1, TMEM158, NUDT9, PCP4, PHYH, AKAP7, CHRDL1, SUB1, PRKCB, TMEM106B, PTGER3, SLC6A8, HOXA11, FBLN1, ANXA5, LTF,
ALDH9A1, GTPBP8, CDKN2C, MEIS2, COL4A5, AKR7A2, TBL1X, PDZRN3, PLOD2, DIXDC1, TBX3, PRDX2, IGFBP5, SPARCL1, OSR2, PRF1, SRC, BCHE, SERPINA3, MAGEA12, PRKACB, NDN, P2RY14, PENK, SYNM,
MMD, PIK3R1, IGF1, GPD1L, GZMK, SELENOF, COQ2, COL6A2, CDKN1C, SMTN, ZBTB18, CHKB, GZMA, CSGALNACT1, PCSK5, CADPS2, TGFBI, ALDOC, CSRP3, CPB1, FOXF1, IQGAP2, DHRS3, GPM6B, CD320,
ZCCHC24, ACTG2, AMD1, KLHDC2, GNLY, NBL1, SCG5, GAS1, BCL2, PLN, TMX4, ZDHHC17, HLA-DMB, PTCH1, AGR2, KANK2, PDLIM3, DEFA5, ITM2A, ALDH2, CALML4, THYN1, CD2, OGFOD3, STC1,
GRB14, TMT1A, PIR, KCNK3, CTSC, MDK, POLE2, NPY, MOCOS, PDLIM4, NIPSNAP2, HSD11B1, SLC3A1, FABP6, PROCR, CPM, DCXR, H1-0, LTBP2, PLAAT4, LMOD1, GZMB, SERPINB9, TAX1BP3, KLRB1,
PMP22, PRPS2, COL21A1, EFHD2, SAXO6, LPAR6, SORBS1, HEPH, GOLGA8A, SSX2IP, NLGN4X, STAT4, RPA3, TST, ARFGAP3, PDK4, TGM2, REG1B, IL33, MDFIC, IL2RB, NSL1, PAN2, TIA1, RPS4Y1,
STXBP6, NR2F1, PAGE4, TBC1D15, DCPH1, CAPN6, IL10RA, WASHC4, MTMR11, ROR2, ELAPOR1, HCRT, LUC7L3, ZNF226, MAT2A, SPOP, PRUNE2, CLGN, DCK, YEATS4, CDK19, CAMKK2, NUP107, ETNK1, SLC24A3,
CACNB2, MFAP4, HMGN5, NPM3, ITPR1, MMP11, NUSAP1, PLTP, PAQR3, SFRP4, HOXA10, ARHGAP6, ASPH, NUP37, NEK2, LRIG1, KLK2, PIP4K2A, NKX3-1, RERE, LBR, ENPP2, SNAP23, GALC, ACTR6,
NMU, FCGRT, TFF3, ANKRD10, CD8A, CD209, CCL5, LACTB2, TNFAIP8, CCL4, ZNF266, TMEM106C, TMEM165, LUM, PLA2G2A, PRPF39, ITK, GNA11, PPM1H, TSPAN13, WWOX, CRISPLD2, DEFA6, CCL13

Gene list: CCM2L
cerebral cavernous malformation 2-like.  (NCBI Entrez Gene Database, 140706)
Link: https://ncbi.nlm.nih.gov/gene/140706
